BC-91-YI62_0.01uM
Homo sapiens, Harmonizome dataset NIBR DRUG-seq U2OS MoA Box Gene Expression Profiles

Dose=0.01uM, 1-(1-(2-(4-Chlorophenyl)-2-oxoethyl)piperidin-4-yl)-5-(2H-tetrazol-5-yl)-1H-benzo[d]imidazol-2(3H)-one, Serine Palmitoyltransferase (SPT) Inhibitors targeting SPTLC2, SPTLC1, SPTLC3 (Novartis, 25027145)

Link: https://pubchem.ncbi.nlm.nih.gov/compound/25027145
Set type: drug perturbation
Association: gene-drug perturbation associations by differential expression of gene following drug perturbation
Measurement: gene expression by RNA-seq

Increased expression (2):
MT1E RRP9

Decreased expression (2):
RPL11, MYL6
